Set: Ruxolitinib
Species: Homo sapiens
Database: Enrichr library Proteomics Drug Atlas 2023
Set type: proteins whose abundance changes after treatment with a compound
Resource: https://www.nature.com/articles/s41587-022-01539-0

Up-regulated or higher (145):
- ABHD17C (abhydrolase domain containing 17C, depalmitoylase)
- ABTB1 (ankyrin repeat and BTB domain containing 1)
- ACAD11 (acyl-CoA dehydrogenase family member 11)
- AKTIP (AKT interacting protein)
- AMPD1 (adenosine monophosphate deaminase 1)
- ANP32A (acidic nuclear phosphoprotein 32 family member A)
- APOB (apolipoprotein B)
- APOE (apolipoprotein E)
- ARHGAP42 (Rho GTPase activating protein 42)
- BAZ2B (bromodomain adjacent to zinc finger domain 2B)
- BRD10 (bromodomain containing 10)
- CBR1 (carbonyl reductase 1)
- CCN2 (cellular communication network factor 2)
- CCNE2 (cyclin E2)
- CCNL1 (cyclin L1)
- CCNL2 (cyclin L2)
- CEP290 (centrosomal protein 290)
- CLK1 (CDC like kinase 1)
- CLK3 (CDC like kinase 3)
- CPEB3 (cytoplasmic polyadenylation element binding protein 3)
- CPN1 (carboxypeptidase N subunit 1)
- CREB3L2 (cAMP responsive element binding protein 3 like 2)
- CREBZF (CREB/ATF bZIP transcription factor)
- CRY1 (cryptochrome circadian regulator 1)
- CRY2 (cryptochrome circadian regulator 2)
- CYP27B1 (cytochrome P450 family 27 subfamily B member 1)
- CYP4F22 (cytochrome P450 family 4 subfamily F member 22)
- CYTH3 (cytohesin 3)
- DCAF15 (DDB1 and CUL4 associated factor 15)
- DCLRE1C (DNA cross-link repair 1C)
- DDX60 (DExD/H-box helicase 60)
- DST (dystonin)
- DUSP4 (dual specificity phosphatase 4)
- EEF1A1 (eukaryotic translation elongation factor 1 alpha 1)
- ERBB3 (erb-b2 receptor tyrosine kinase 3)
- EREG (epiregulin)
- ERLEC1 (endoplasmic reticulum lectin 1)
- ERN1 (endoplasmic reticulum to nucleus signaling 1)
- ETV5 (ETS variant transcription factor 5)
- FAM133B (family with sequence similarity 133 member B)
- FARS2 (phenylalanyl-tRNA synthetase 2, mitochondrial)
- FBRSL1 (fibrosin like 1)
- FCF1 (FCF1 rRNA-processing protein)
- FN1 (fibronectin 1)
- FOXC1 (forkhead box C1)
- FOXO1 (forkhead box O1)
- FZR1 (fizzy and cell division cycle 20 related 1)
- GATAD2A (GATA zinc finger domain containing 2A)
- GNB5 (G protein subunit beta 5)
- GRB7 (growth factor receptor bound protein 7)
- GTPBP8 (GTP binding protein 8)
- HACE1 (HECT domain and ankyrin repeat containing E3 ubiquitin protein ligase 1)
- HOOK2 (hook microtubule tethering protein 2)
- HOXA7 (homeobox A7)
- IGFBP3 (insulin like growth factor binding protein 3)
- IQSEC2 (IQ motif and Sec7 domain ArfGEF 2)
- ITPR2 (inositol 1,4,5-trisphosphate receptor type 2)
- ITPRIP (inositol 1,4,5-trisphosphate receptor interacting protein)
- JADE3 (jade family PHD finger 3)
- JPH1 (junctophilin 1)
- KBTBD8 (kelch repeat and BTB domain containing 8)
- KIFC3 (kinesin family member C3)
- KLF13 (KLF transcription factor 13)
- KLHL15 (kelch like family member 15)
- KMT2B (lysine methyltransferase 2B)
- KPNA5 (karyopherin subunit alpha 5)
- LCORL (ligand dependent nuclear receptor corepressor like)
- LCP1 (lymphocyte cytosolic protein 1)
- LETMD1 (LETM1 domain containing 1)
- LMBRD1 (LMBR1 domain containing 1)
- MINDY2 (MINDY lysine 48 deubiquitinase 2)
- MKNK2 (MAPK interacting serine/threonine kinase 2)
- MKRN1 (makorin ring finger protein 1)
- MTF1 (metal regulatory transcription factor 1)
- MTG2 (mitochondrial ribosome associated GTPase 2)
- MYL9 (myosin light chain 9)
- N4BP3 (NEDD4 binding protein 3)
- NDFIP2 (Nedd4 family interacting protein 2)
- NOTCH3 (notch receptor 3)
- NRP1 (neuropilin 1)
- OASL (2'-5'-oligoadenylate synthetase like)
- ODC1 (ornithine decarboxylase 1)
- ONECUT2 (one cut homeobox 2)
- ORC1 (origin recognition complex subunit 1)
- OTUD3 (OTU deubiquitinase 3)
- PBX3 (PBX homeobox 3)
- PEX19 (peroxisomal biogenesis factor 19)
- PGRMC1 (progesterone receptor membrane component 1)
- PIAS4 (protein inhibitor of activated STAT 4)
- PIGW (phosphatidylinositol glycan anchor biosynthesis class W)
- PIP (prolactin induced protein)
- PLD6 (phospholipase D family member 6)
- PLEC (plectin)
- PLIN2 (perilipin 2)
- POLR2J (RNA polymerase II subunit J)
- POLR2K (RNA polymerase II, I and III subunit K)
- PRELID3B (PRELI domain containing 3B)
- PRPF3 (pre-mRNA processing factor 3)
- PTBP2 (polypyrimidine tract binding protein 2)
- PTMA (prothymosin alpha)
- RABAC1 (Rab acceptor 1)
- RANBP6 (RAN binding protein 6)
- RBL2 (RB transcriptional corepressor like 2)
- RBM22 (RNA binding motif protein 22)
- RBMX2 (RNA binding motif protein X-linked 2)
- RBMXL3 (RBMX like 3)
- RPP21 (ribonuclease P subunit p21)
- RPS6KC1 (ribosomal protein S6 kinase C1)
- RUNX3 (RUNX family transcription factor 3)
- RWDD1 (RWD domain containing 1)
- SAP30BP (SAP30 binding protein)
- SASS6 (SAS-6 centriolar assembly protein)
- SATB1 (SATB homeobox 1)
- SDCBP (syndecan binding protein)
- SERINC5 (serine incorporator 5)
- SESN2 (sestrin 2)
- SEZ6L2 (seizure related 6 homolog like 2)
- SF1 (splicing factor 1)
- SLC45A1 (solute carrier family 45 member 1)
- SMAD9 (SMAD family member 9)
- SNAP91 (synaptosome associated protein 91)
- SUPT4H1 (SPT4 homolog, DSIF elongation factor subunit)
- TBX3 (T-box transcription factor 3)
- TEC (tec protein tyrosine kinase)
- TEPSIN (TEPSIN adaptor related protein complex 4 accessory protein)
- TFCP2L1 (transcription factor CP2 like 1)
- TMEM242 (transmembrane protein 242)
- TMEM41A (transmembrane protein 41A)
- TRIM68 (tripartite motif containing 68)
- TTC14 (tetratricopeptide repeat domain 14)
- UBE2E2 (ubiquitin conjugating enzyme E2 E2)
- UBE2W (ubiquitin conjugating enzyme E2 W)
- UBE4A (ubiquitination factor E4A)
- ULK1 (unc-51 like autophagy activating kinase 1)
- USP18 (ubiquitin specific peptidase 18)
- VDR (vitamin D receptor)
- WHAMM (WASP homolog associated with actin, golgi membranes and microtubules)
- ZC3HAV1 (zinc finger CCCH-type containing, antiviral 1)
- ZKSCAN2 (zinc finger with KRAB and SCAN domains 2)
- ZNF428 (zinc finger protein 428)
- ZNF503 (zinc finger protein 503)
- ZNF600 (zinc finger protein 600)
- ZNF616 (zinc finger protein 616)
- ZNF799 (zinc finger protein 799)
- ZRSR2 (zinc finger CCCH-type, RNA binding motif and serine/arginine rich 2)

Down-regulated or lower (145):
- ABCA2 (ATP binding cassette subfamily A member 2)
- ABCC3 (ATP binding cassette subfamily C member 3)
- ABLIM2 (actin binding LIM protein family member 2)
- ALG10B (ALG10 alpha-1,2-glucosyltransferase B)
- ANGPTL4 (angiopoietin like 4)
- ANO8 (anoctamin 8)
- ANTXR1 (ANTXR cell adhesion molecule 1)
- AP1S2 (adaptor related protein complex 1 subunit sigma 2)
- ARHGAP23 (Rho GTPase activating protein 23)
- ASB1 (ankyrin repeat and SOCS box containing 1)
- ATF6B (activating transcription factor 6 beta)
- AXL (AXL receptor tyrosine kinase)
- B4GALNT1 (beta-1,4-N-acetyl-galactosaminyltransferase 1)
- BAIAP2 (BAR/IMD domain containing adaptor protein 2)
- BCAR3 (BCAR3 adaptor protein, NSP family member)
- BHLHE40 (basic helix-loop-helix family member e40)
- BORCS7 (BLOC-1 related complex subunit 7)
- CALB2 (calbindin 2)
- CCDC90B (coiled-coil domain containing 90B)
- CCN1 (cellular communication network factor 1)
- CCND1 (cyclin D1)
- CD109 (CD109 molecule)
- CD151 (CD151 molecule (Raph blood group))
- CEP112 (centrosomal protein 112)
- CEP55 (centrosomal protein 55)
- COA4 (cytochrome c oxidase assembly factor 4 homolog)
- COL18A1 (collagen type XVIII alpha 1 chain)
- COL6A1 (collagen type VI alpha 1 chain)
- CPA4 (carboxypeptidase A4)
- CRACR2A (calcium release activated channel regulator 2A)
- CRELD1 (CRELD disulfide isomerase 1)
- CSRP2 (cysteine and glycine rich protein 2)
- CTDSPL (CTD small phosphatase like)
- CTHRC1 (collagen triple helix repeat containing 1)
- CUEDC1 (CUE domain containing 1)
- CUEDC2 (CUE domain containing 2)
- DDX11 (DEAD/H-box helicase 11)
- DHRS1 (dehydrogenase/reductase 1)
- DMTN (dematin actin binding protein)
- DSTYK (dual serine/threonine and tyrosine protein kinase)
- DTX3L (deltex E3 ubiquitin ligase 3L)
- E2F2 (E2F transcription factor 2)
- ENTR1 (endosome associated trafficking regulator 1)
- ERVMER34-1 (endogenous retrovirus group MER34 member 1, envelope)
- F3 (coagulation factor III, tissue factor)
- FADS1 (fatty acid desaturase 1)
- FCHSD1 (FCH and double SH3 domains 1)
- FCSK (fucose kinase)
- FDFT1 (farnesyl-diphosphate farnesyltransferase 1)
- GPC1 (glypican 1)
- H1-2 (H1.2 linker histone, cluster member)
- HECW1 (HECT, C2 and WW domain containing E3 ubiquitin protein ligase 1)
- HLA-C (major histocompatibility complex, class I, C)
- HSD17B7 (hydroxysteroid 17-beta dehydrogenase 7)
- HYKK (hydroxylysine kinase)
- IRF5 (interferon regulatory factor 5)
- ITGA3 (integrin subunit alpha 3)
- JUN (Jun proto-oncogene, AP-1 transcription factor subunit)
- KCNAB1 (potassium voltage-gated channel subfamily A regulatory beta subunit 1)
- KLK6 (kallikrein related peptidase 6)
- LAMA5 (laminin subunit alpha 5)
- LAMB2 (laminin subunit beta 2)
- LTBP3 (latent transforming growth factor beta binding protein 3)
- LYPLAL1 (lysophospholipase like 1)
- MAP3K6 (mitogen-activated protein kinase kinase kinase 6)
- MARVELD3 (MARVEL domain containing 3)
- MCPH1 (microcephalin 1)
- MDK (midkine)
- MIB2 (MIB E3 ubiquitin protein ligase 2)
- MID1IP1 (MID1 interacting protein 1)
- MIF4GD (MIF4G domain containing)
- MLXIPL (MLX interacting protein like)
- MROH1 (maestro heat like repeat family member 1)
- MST1R (macrophage stimulating 1 receptor)
- MYL6B (myosin light chain 6B)
- MYO9A (myosin IXA)
- MZT2B (mitotic spindle organizing protein 2B)
- NES (nestin)
- NFATC2 (nuclear factor of activated T cells 2)
- NMRK1 (nicotinamide riboside kinase 1)
- NR1D1 (nuclear receptor subfamily 1 group D member 1)
- P4HA2 (prolyl 4-hydroxylase subunit alpha 2)
- PAM (peptidylglycine alpha-amidating monooxygenase)
- PAWR (pro-apoptotic WT1 regulator)
- PCCA (propionyl-CoA carboxylase subunit alpha)
- PCSK9 (proprotein convertase subtilisin/kexin type 9)
- PFKFB4 (6-phosphofructo-2-kinase/fructose-2,6-biphosphatase 4)
- PGLS (6-phosphogluconolactonase)
- PLEKHG4 (pleckstrin homology and RhoGEF domain containing G4)
- PLEKHN1 (pleckstrin homology domain containing N1)
- PLOD2 (procollagen-lysine,2-oxoglutarate 5-dioxygenase 2)
- PLXNA3 (plexin A3)
- POLI (DNA polymerase iota)
- POMGNT1 (protein O-linked mannose N-acetylglucosaminyltransferase 1 (beta 1,2-))
- PPP1R14C (protein phosphatase 1 regulatory inhibitor subunit 14C)
- PYCR3 (pyrroline-5-carboxylate reductase 3)
- RABL2A (RAB, member of RAS oncogene family like 2A)
- RECQL4 (RecQ like helicase 4)
- RHOBTB3 (Rho related BTB domain containing 3)
- RND3 (Rho family GTPase 3)
- RNF149 (ring finger protein 149)
- ROGDI (rogdi atypical leucine zipper)
- RPLP1 (ribosomal protein lateral stalk subunit P1)
- RSL24D1 (ribosomal L24 domain containing 1)
- S100A6 (S100 calcium binding protein A6)
- SAMTOR (S-adenosylmethionine sensor upstream of mTORC1)
- SAPCD2 (suppressor APC domain containing 2)
- SARDH (sarcosine dehydrogenase)
- SCD (stearoyl-CoA desaturase)
- SEL1L3 (SEL1L family member 3)
- SEMA3C (semaphorin 3C)
- SERPINE1 (serpin family E member 1)
- SEZ6L2 (seizure related 6 homolog like 2)
- SLC12A4 (solute carrier family 12 member 4)
- SLC15A4 (solute carrier family 15 member 4)
- SLC2A13 (solute carrier family 2 member 13)
- SLCO4A1 (solute carrier organic anion transporter family member 4A1)
- SON (SON DNA and RNA binding protein)
- SRGAP3 (SLIT-ROBO Rho GTPase activating protein 3)
- STEAP3 (STEAP3 metalloreductase)
- SYDE1 (synapse defective Rho GTPase activating protein 1)
- TBC1D30 (TBC1 domain family member 30)
- TCP11L1 (t-complex 11 like 1)
- TGOLN2 (trans-golgi network protein 2)
- THSD4 (thrombospondin type 1 domain containing 4)
- TICRR (TOPBP1 interacting checkpoint and replication regulator)
- TMEM128 (transmembrane protein 128)
- TOR1AIP2 (torsin 1A interacting protein 2)
- TRABD (TraB domain containing)
- TRAF4 (TNF receptor associated factor 4)
- TRIM37 (tripartite motif containing 37)
- TRMO (tRNA methyltransferase O)
- TST (thiosulfate sulfurtransferase)
- TTN (titin)
- UBQLN2 (ubiquilin 2)
- UNC13D (unc-13 homolog D)
- UNC93B1 (unc-93B1 regulator of TLR signaling)
- VIM (vimentin)
- VMA22 (vacuolar ATPase assembly factor VMA22)
- WDFY2 (WD repeat and FYVE domain containing 2)
- WDR20 (WD repeat domain 20)
- ZDHHC2 (zDHHC palmitoyltransferase 2)
- ZDHHC20 (zDHHC palmitoyltransferase 20)
- ZFYVE19 (zinc finger FYVE-type containing 19)
- ZNF444 (zinc finger protein 444)
